Organism: Homo sapiens
Source: Harmonizome dataset Sci-Plex Drug Perturbation Signatures
Set type: drug perturbation
Association: gene-drug perturbation associations by differential expression of gene following drug perturbation
Measurement: gene expression by RNA-seq

Increased expression (500):
CENPF, GSE1, USP34, ASPM, ARHGAP21, TLK1, FHIT, MTDH, MKI67, ZFPM2, ALDH1A2, BCOR, OLA1, GON4L, MAP4K3, ARHGAP6, RARS1, RPL13A, CALU, PRKRIP1, LRPPRC, PHIP, DYRK1A, KCNQ5, CPED1,
TANGO2, AGO3, SPTBN1, SIK3, UBTF, ADAM17, PARD3B, SMG1, AIG1, TARBP1, UBE3C, HMMR, PPP1R12B, RNF4, PPP1R12A, PRPF40A, LEPROT, ATG7, ZFAND3, CCDC91, MYO19, QRICH1, RBM15, FAM222B, SORT1,
NUP160, BSG, SLCO2B1, VKORC1L1, SLC38A2, RAB10, WT1, CDYL, ROCK2, HERC1, ZMYND8, PIP4K2A, CHEK1, PDPR, USP47, AFG2A, RABGAP1L, PRKCA, MED13, MUSK, BID, FER, ABL1, ARID1B, RTN4,
SRRM1, NMU, SLC25A12, CD53, CNST, RAP1A, CENPE, LMNA, AKAP9, FLOT1, ZNF106, PCNT, KMT2A, TFDP2, ELOVL5, PTGES2, NBAS, SKA2, SPTBN2, U2SURP, WDR4, NR2C2, UQCC1, EZH2, PLEKHA5,
SPAG9, NADK, RAB1A, LYRM4, ADAMTSL4, PRAME, PDE4A, CEP192, KRT19, HERC2, PRPF40B, RELN, ROCK1, SMG5, NOSTRIN, CEP290, SERPINA2, LUC7L, SMC4, HNRNPA2B1, PCSK6, RHOBTB3, DLGAP4, CCSER2, ARID1A,
MICU2, SSR2, ABHD12, TFRC, RNGTT, EGLN3, SLC25A13, SEPTIN6, SCAF11, PNPT1, RBBP6, RPL37A, CALN1, PTGES3, CUX1, NDC1, ABCC1, WDR70, HSP90B1, PTBP2, MAML2, PABPC4, UQCRH, ARTN, XPO7,
ROBO2, KAZN, FNDC3B, RACK1, CHD6, MRTFA, PEAK1, YDJC, UBR5, PLIN3, ATXN2L, DSTN, NCKAP1, ECD, SOS1, SCFD2, PSMA3, UGCG, TMEM131, FYN, RBSN, HBG1, PAN3, EIF3K, ILRUN,
PRDX5, DSCAM, ENPP3, CMC1, VDAC2, HDGF, SLC35E2B, NUCB1, RAB11FIP1, BDP1, TMOD3, KPNA6, RPS17, METTL15, PIP5K1B, CORO1C, CREB1, CANX, NAP1L4, NBEAL1, RSF1, VPS13B, MEF2A, TUBB, UBL4A,
CCT3, TCP1, HECTD1, PHACTR2, NKTR, SORCS1, SACK1A, ITGB3BP, MRPL4, IPO7, TMEM41B, SLC7A11, SNX9, IARS1, NDC80, FAM13A, USP9X, XPO6, PDSS1, RFX2, TNRC18, ECI1, AHCYL1, KDM4C, ARID4B,
BFAR, PACS1, SLC44A5, OPA3, ZC3H7B, SAP130, SNTB2, KIF13A, NEBL, SRSF7, CEP20, CCAR1, LETM1, SRRM2, PGK1, RBM33, WASL, RPN2, DYNC1H1, BLTP2, DCAF17, LRCH1, RBM26, AFDN, CNOT2,
POLR1B, EPB41L2, CHAF1A, UTP20, GPBP1L1, PRPF6, SERTAD2, CUL5, RSL1D1, DYNC2I1, SATB2, SENP6, DCP1A, DHX57, ZNF638, CTPS2, SLC39A11, ZNF431, ARID3A, XRRA1, KIF2A, RERE, SIPA1L1, RPLP1, UPF2,
FLNC, MTFR1, CNOT6, KLHDC10, EDEM3, WDR36, NPLOC4, RANGAP1, LRRC8A, BRD2, UBN2, IRF3, ZBTB35, IL12RB2, PSME3IP1, RPS11, PDCD11, DENND1B, SAMD1, MOV10, IWS1, PRKX, FAM117B, SASH1, RILPL2,
LMAN1, PIEZO1, WDR1, TXN2, PDZD8, FANCI, YARS1, COASY, LARS2, BICD1, DOK7, LRIF1, AVL9, CLIC1, MED13L, DPY19L4, NRIP1, RPL32, LRIG2, KLHL8, AUH, PPARD, IMMT, FAM133B, PJA2,
FUS, NPAT, RAPGEF2, CENPB, PGAP2, RPL10A, PKN3, MYADM, GPCPD1, CNOT9, AHCTF1, TIAL1, SUCLG2, CYRIB, BRD1, RPL12, DHDDS, DCP2, USP48, NOL10, RNF43, MAPKAPK5, CTSH, PPP2R5E, PRPF38B,
CTSB, ELP4, NXF1, CCDC125, TMBIM6, MAP3K20, DRC8, RAP1GDS1, STXBP3, GABRE, LDLR, THUMPD3, CD44, XKR3, EEF2, IL13RA1, RIOK3, CRTC3, SLC25A16, PPP3CB, KIF5B, AKAP1, RPL23, ZNF282, ACO2,
EMC7, SLC25A2, CAPN15, PRR11, KIF4A, TTC1, TOR1AIP2, PIP5K1C, DDX56, HSP90AA1, CPSF1, LONP2, ASH1L, HS2ST1, PDHX, EPS15L1, ATOSA, ZFYVE28, RBM39, NCOA1, MGST3, TCF20, VDAC3, AOPEP, LSM4,
LTAP1, TUBA1C, TBCE, VPS26A, EIF2AK2, EDF1, ACSM3, KDM3A, LARP1, MTHFD1, SCAF8, CNIH4, CENPP, WWOX, SMARCC2, TNFRSF8, INPP5B, SPRED2, ATP6V1E1, TSC22D2, TM9SF2, PPP6R2, SF3A3, PTGER3, HSPA9,
IPO9, AMFR, DCLRE1C, SDHA, ADNP, TJP2, PCDH9, REL, ETFDH, TMC6, CDC27, TOX4, BLVRB, NACC2, EXOC6, TTF1, TASOR2, METTL8, MRPS35, CARS1, ANXA1, DNASE1, DDI2, ENTPD4, BAG4,
ABCF1, LYPLAL1, UQCRQ, LMO2, HELLS, ATG10, GLB1, TTC21B, ZNF160, SS18L1, SEMA4B, FOXN2, SLC30A7, DNM2, NEMF, SHQ1, FBXW7, POLR2E, ARFGEF2, RAPGEF1, ARLN, EIF4E2, RPS24, CPPED1, HNRNPA1,
PPP1R9B, RPL18A, LRRC4B, RPS19, UBE2E3, MYCBP2, SEC22C, TMEM135, SPIRE1, QSER1, VDAC1, TOMM20, RNF115, SCAP, ATRX, HEATR3, CNOT8, STX8, PSMD8, NDUFAF6, BUB1, ARHGAP4, C9orf78, PPP1R12C, EPAS1

Decreased expression (500):
ARL15 SRPK2 NLRP1 FBXL13 JMJD1C GPC5 ESYT2 WASF2 NFIA RNASE3 COPA ANO10 CREBBP MCAM TTC3 SUPT6H TENM1 NF1 FGF13 MAPK1 BMP2K GAB2 ANK1 SLTM PRKCB
TAOK1 PRKAA1 MBOAT7 SQLE SLC6A6 ITFG1 GFOD1 TRIM24 MAP4K4 TGFB1 POLA1 CDC42BPA CSNK2A2 ZCCHC7 SLC2A3 ST6GAL1 ATF7IP2 TIMP1 MICU1 TAF15 PTPRJ NCAM2 RTN3 SMYD3 ENO1
RNF217 ANKRD17 LYN APLP2 FLNB TNPO1 TNIK AARS1 VMP1 SETX ETV6 SETD2 UBE4B MEIS2 SNX3 GFPT1 RBFOX2 TPST2 KIF2C PTBP3 GLMN SCLT1 PRELID2 AGPAT3 HNRNPC
ABHD3 TAOK3 MFSD11 SSBP3 ACTN1 UBN1 VTA1 SAMD4A RB1 CDC14A MLLT10 PPP2R5C DHX15 CDK6 ARIH1 MIA3 NUFIP2 SLC6A8 YES1 SUSD1 RUNX1 YEATS2 KDM2A AGAP1 PDLIM5
LIN28B DOCK8 ELOVL6 BUB1B SPATS2 JAK1 LARS1 VPS13C MAN1A2 INSIG1 PLCL1 GALNTL6 TAF12 CRKL KSR1 UIMC1 ELAPOR2 MACO1 BCR MARCHF3 TPM3 DDX50 SEMA3A STK4 SMAP2
YWHAE USP32 NFAT5 CSMD1 NCOA3 SMG6 SCAI NUP93 PPM1D GOLGA4 CDK17 NUCKS1 SSH2 PEX6 VPS54 CAMKMT DSTYK KHSRP SSR1 KNTC1 NAP1L1 EIF4B RPL19 UBR4 MYO1D
CAPRIN1 MEF2C WDTC1 KPNB1 MYB AAK1 INVS CALR TRAPPC9 MCU UBE2K FBXL20 MRPS18B SEC31A CDC42SE2 TBC1D5 RORA DENND4A TBCK TAC4 ADGRV1 ELOF1 TNPO2 LMTK2 LCORL
WDPCP LIN9 SUMF1 RSL24D1 ST3GAL2 RBM19 NIBAN1 SIL1 CFAP161 MMS22L CFAP20DC GUSB SPOP STK24 SPATS2L ACACA RPL35 MYO9A SSB SMIM44 SZRD1 HS3ST3A1 UBE2H NT5C3A UBP1
CMTM4 XPR1 PDCD6IP MAML3 EPB41 FBXO11 TOP1 RPS12 BRCA1 RHBDD2 MFSD12 GGNBP2 ZMYM5 DMTF1 BIRC5 TRAK1 SUPT3H VEPH1 CCNI FAM135A SF3B1 COX8A PTRH2 MTMR3 TMED3
CHORDC1 SKIL CAPN2 UGGT2 MAP3K14 PHKB NCALD FBXO28 TNRC6B NSUN4 YWHAQ FOXJ3 DDX10 PKIB RHOA LCLAT1 CADM2 MYEOV RNF169 UBR3 SLC2A1 SINHCAF EMC3 KIDINS220 CPSF7
XRCC6 UBXN7 TPP2 USO1 PKM KIF23 PTPN2 UBR2 PXDN CWF19L2 DIAPH3 PMEPA1 PKP4 MLH1 SRBD1 KIAA0319L COPB1 CRPPA RASSF3 INPP4A MGAT5 ALDOC FLOT2 EIF1 UNC13D
SLC20A2 DEAF1 RBL1 ZNF611 TRIM56 SETD5 KMT5B AGPAT4 CD2AP ST3GAL1 SENP7 RTF1 SYNJ2 C19orf25 CBL MRPL13 AMPD3 IGF2BP3 FNBP4 SLC35F5 DHRS7B AP3B1 GOLGA8A AHNAK DPP8
SON H2BC15 ERGIC1 DHX29 PSME4 ESRRA RAB3GAP1 EPC2 STIP1 CREB3L2 NCAPG2 VWDE PPARGC1B DCTN4 TGOLN2 RDX APTX NDUFS8 RPL28 PRKD2 RAD18 RALGAPA1 RNF157 FAM168B HSPA5
ARID2 DNAJC1 STAU1 SERF2 PPP2R2D RUFY2 CHD8 CA8 GNA12 SLC31A1 PBK ZNF217 LNX1 CALCOCO2 ZNF292 SELENOF HLCS BAZ2B ABCC5 PTPN12 CLN8 TSG101 GART MRPS16 MAP7D1
ERCC8 RFX3 STXBP5 FOXM1 PHF3 TUBB4B ZNF367 SMAD3 GLCE PHF21A RPS25 NCOA7 LCOR DOCK11 CDK19 IFT25 EIF2AK1 CTNNAL1 PHTF2 BRIP1 MPZ WDR27 SPG11 DEK CFH
GDNF LRCH3 ANKRD27 H2BC8 FCHSD2 TIMM23 IQGAP1 DENND5A CSDE1 SLC5A3 GEN1 FDPS MAPKAP1 MIPOL1 CNOT1 NSMCE2 ANP32B WWC2 EIF4G3 NME7 WAC FGGY DHX36 CHCHD6 PRPF8
FZR1 THSD4 STX2 GALNT1 RICTOR SPTLC2 LUZP1 CCNY CERS6 TXNIP OSBPL6 UBR1 MAP2K5 RAD23B XRCC2 C16orf95 MSN NAA11 CSPP1 MRE11 RNF145 TTLL3 SCAPER PIK3R4 ANAPC11
AGPAT5 PNISR XRCC4 IFT88 AHDC1 TASOR IGF2BP1 FRYL ACSL3 RNF114 WDFY3 RAP1B METAP1 DBF4 RANBP10 DNAJC5 C11orf58 TM9SF3 PPP1R21 RHOT1 SERP1 CBFB NEK7 NDUFB2 EI24
GNPAT MIS18BP1 TMEM161B COP1 GMEB1 DHX9 CCDC137 FAM178B ISG20L2 CSNK1D ATP2C1 SBF2 TMEM161A PPM1F AXIN1 KRIT1 DOCK7 UVRAG HOOK3 ALG8 MLXIP AGO2 BRCC3 CAP1 SEC63
WARS2 BCL2L12 TNKS SNRNP70 STIM2 DNAJC9 TBC1D32 CDCA8 SLMAP FAM13B NOP58 DDX5 ECE1 VPS53 DCAF10 APLF CHD1 ATL3 DNAAF9 ELP2 FUBP1 SLC25A42 ALMS1 NDE1 PPP4R1

Gene list: K562_GSK J1_1µM_24h
GSK J1 1µM perturbation in K562 cell line at 24h timepoint (Sci-Plex)
